Set: RORC
Species: Homo sapiens
Database: Harmonizome dataset LINCS L1000 CMAP CRISPR Knockout Consensus Signatures
Description: RAR-related orphan receptor C. The protein encoded by this gene is a DNA-binding transcription factor and is a member of the NR1 subfamily of nuclear hormone receptors. The specific functions of this protein are not known; however, studies of a similar gene in mice have shown that this gene may be essential for lymphoid organogenesis and may play an important regulatory role in thymopoiesis. In addition, studies in mice suggest that the protein encoded by this gene may inhibit the expression of Fas ligand and IL2. Two transcript variants encoding different isoforms have been found for this gene. [provided by RefSeq, Jul 2008] (NCBI Entrez Gene Database, 6097)
Link: https://ncbi.nlm.nih.gov/gene/6097
Set type: gene perturbation
Association: gene-gene associations by differential expression of gene A following perturbation of gene B
Measurement: gene expression by L1000 assay

Increased expression (250):
FRS2, BEX1, BEX3, GNAS, SLC75A1, PEG10, SLC38A1, TUBA4A, DLK1, ID1, CXCL13, MT1X, SLC7A1, SPRY2, GPX3, HMGCS1, TENT5A, MGLL, CHP1, MT1E, NEFM, LOC283683, TIMP1, ASS1, NNMT,
PTN, HSPB8, TSPAN4, MT1HL1, S100A2, PLIN2, XYLT1, PLK2, ZBTB38, TACC3, GOLGA8A, JMJD6, RUNX3, OXTR, NUPR1, CCL19, SGCE, CRP, MT1H, PTP4A2, RND3, PLK1, NAV2, C4BPA, CDH2,
SH3BGRL3, BMP2, ZBTB16, DRAP1, RAB13, SLC20A1, USP6NL, KRT18, SLC25A13, RPS4Y1, GAREM1, SCAND1, KRT7, TNC, CPNE1, TBC1D16, PHACTR2, MT1M, RPL36, MDM2, SOX11, AKR7A2, HAL, DYNLRB1, CHI3L1,
MRPS30, FSTL1, PCDH17, ADIRF, AK1, MELK, ARHGEF40, LMNA, TRIO, TXNL4A, ARPC1B, OBSL1, CCL21, PIEZO2, AZGP1, ENO3, PLAAT3, MBL2, ZCCHC2, NPTX2, HSD17B2, NOTCH2NLA, BTBD3, UBE2S, DDX39A,
FKBP11, SPINK1, MT2A, MXRA7, SAC3D1, PPIF, GBA1LP, CEBPA, CD63, SRD5A1, POLR2L, RET, MED1, TRIP6, SCG5, PTGS2, MAEA, EDF1, CDC20, IP6K2, TGFBI, CNTN1, IRX5, SLC19A2, NUP58,
SF3B2, SOCS6, FIBP, SIDT2, ZIC1, LAMP1, CXCL14, DUSP4, IL11, LSM5, TMEM45A, STK25, RGS13, CRABP1, GOLGA8H, KCTD5, RPS27L, LONP1, RNPS1, PHC2, TCEAL9, DNAJC3, P3H1, DDX3Y, CHD7,
S100A4, KRT23, XPNPEP1, MT1G, APMAP, HAUS3, ATP5ME, RHOBTB3, SERPINE2, JADE1, UBR4, CCL20, CHKA, CCND3, UPF3A, MB, CYP4B1, SCAF4, SAFB2, IGFBP1, TMED3, SCD, NDRG2, TFF3, MOK,
TUBB4B, BCL7B, CHGB, PSMD2, TRAPPC4, ELOB, SHOX2, TNFRSF12A, RNF4, STX4, SFTPD, YEATS4, FGG, INPP4B, SNRNP70, ATP13A2, NETO2, SEMA5A, MIR22HG, IGFBP4, FAM193A, DBF4, LIMCH1, EVA1B, RAP2A,
MEG3, MGAT4B, PURA, USP13, PPP2R1B, IL6, CPB2, NDE1, PIN1, CLCN4, C1QB, SKIC2, AUP1, KRT17, CDV3, EIF6, DHRS2, CLGN, ADSL, WDR37, PRRC2C, RRP12, RYBP, SLC35G2, ILK,
FIS1, NUP85, SEC61A1, NR4A2, IGHMBP2, ACADVL, ARMCX6, XPO6, ZCCHC24, TMEM255A, ELF5, TADA3, RRAGD, CRY1, ALB, DDIT3, OLFM1, DDAH1, GARS1, CMTM6, KRT34, CTSG, CTSW, CXCL8, S100A11

Decreased expression (250):
CASP10 IARS2 LPAR6 ABCG2 TNFSF10 CHST15 BPHL XIC S100A7 RGCC RCBTB2 ALDH5A1 S100A8 CD200 CEACAM6 SPON1 MYRF CEACAM5 MMP11 S100A9 PLN IVNS1ABP MME STEAP1 CETN2
MAL HOXB7 DAPK1 HBB NELL2 AKR1C3 ANKS1B CSGALNACT1 ATF3 ALDH1A1 CXCL10 ATXN1 SRC ESR1 COG5 KCTD12 FLNA CRIP1 H2AC6 CMAHP NEDD9 CD86 PIP5K1B EMX2 CTSS
KYNU CXCL11 IFITM1 MNDA CSTA NLRP2 SLC6A8 DLD MARCKS CSRP3 CFI LGALS2 F13A1 RSAD2 GIMAP4 PTP4A3 TUBB2A EVI2A IGFBP5 NCF2 COL4A5 CRYBG1 LTF SORBS1 OAT
EFEMP1 VNN1 CYTIP CIAO3 CLMN PPP3CA SCN3A HPGD FCGBP PDZK1IP1 HEPH TADA2A WFDC1 SLC15A2 S100P SVIL DOCK4 USP18 RASGRP1 CA2 S100A12 SLC7A7 ELF3 CLEC5A ITGA6
LCN2 TDP2 NELL1 RRM2 APOBEC3A SLC1A1 LY75 BHLHE41 NVL SULF1 PALLD RNF11 CAMK2N1 CEP68 IL10RB TNFSF4 TSPAN1 RMND1 SIRT3 SLC16A1 MAT2B CD93 HS2ST1 NRGN PODXL
ALDH1A2 EPCAM TPM4 MDFIC PCSK1N COL10A1 CYBB ARPP19 ERAP2 CAPRIN1 OSR2 GPR65 THBS1 ACADM MATR3 OAS2 DMXL2 GBA3 IRF6 CLEC4A PELI1 MUC4 MDK ENTPD1 COL1A2
IFI27 CD48 EAPP VCAN PSMD10 H1-2 ESRP1 MTUS1 AQP1 TMC5 CALD1 IL15 MERTK C5AR1 DHRS9 GLUL KMO SHTN1 GUCY1B1 PLCB1 HSD11B2 TMEM14B RAB40B DNTT MMP12
TFEC HILPDA LAMA4 KLK10 TRIM38 TOX3 ECM2 CLDN8 SLC27A2 UQCRC2 DRC9 ISG20 CAV2 F2RL1 AQP9 CD34 SERINC5 CASP8 COL4A6 EIF2S3 COL15A1 MRTFB MZB1 RBM3 CPA3
FGL2 SRP72 SERPINA1 IFIT1 CA4 SPTSSA HSPA6 TMEM168 TPD52L1 MAPK1 ADA TFF1 CALML4 NPL PSAP MGAM IL2RG PALMD ZNF277 ANO3 SPARCL1 NRCAM SYT1 USP15 SLC35A5
RIPK4 UGP2 NDUFA5 SPOP CDC45 COL11A1 UBE2G1 CLDND1 SAT1 ADI1 PRR7 KDM6A PAGE4 CLCA4 KRT6A CAV1 CD74 RESF1 RANBP9 MRS2 PDE4B CASP1 ARRB2 ACE2 GUCY1A1
